LJP005 HS578T 24H-NVP-BEZ235-3.33
Homo sapiens, Enrichr library LINCS L1000 Chem Pert

Set type: genes differentially expressed after treatment with a drug or compound
Resource: https://clue.io/

Up-regulated or higher (87):
SAMD4A, STX1A, LTBP1, RRAGD, OPLAH, ENC1, OSBPL3, CAMK2N1, PLIN2, VNN1, EXOSC4, AMDHD2, LOC399491, STX7, CFD, SRPX, CDKN1A, SULT1C2, NPIPA1, GSN, TRPS1, CDK7, FERMT2, RDX, DNAJC6,
DEPTOR, ZSCAN18, ADAMDEC1, CIRBP, MYO6, GABBR1, LGALS3, NT5E, DUSP6, SYNGR3, SNHG32, CCND1, SST, SCGB2A2, COLEC11, CYBRD1, G0S2, HMGA2, FN1, GOLGA8B, DSP, EFEMP1, HSD11B1, EMP1, F13A1,
PDGFC, CLC, FOXD1, LAMC2, IRS1, CEP68, XIST, KLHL21, ANKRD36B, PROM1, TFF1, GOLGA8A, NPC1, MMP14, EPHA3, SOX4, CCN2, PEG3, MAFF, CCL18, IGF2BP3, EPCAM, NBPF10, AHNAK, ITPR3,
IRS2, F2RL1, GRB14, VAT1, BCL11A, PLS1, ASAP2, PLCG2, SYNE3, HMGA1, VCAN, DNAJB2

Down-regulated or lower (78):
- AKR1C1 (aldo-keto reductase family 1 member C1)
- AKR1C2 (aldo-keto reductase family 1 member C2)
- AKR1C3 (aldo-keto reductase family 1 member C3)
- ALDH3A1 (aldehyde dehydrogenase 3 family member A1)
- AQP3 (aquaporin 3 (Gill blood group))
- ASNS (asparagine synthetase (glutamine-hydrolyzing))
- ASS1 (argininosuccinate synthase 1)
- ATP1B1 (ATPase Na+/K+ transporting subunit beta 1)
- BCHE (butyrylcholinesterase)
- BNIP3 (BCL2 interacting protein 3)
- CACNA2D2 (calcium voltage-gated channel auxiliary subunit alpha2delta 2)
- CDC25A (cell division cycle 25A)
- CDC25B (cell division cycle 25B)
- CDC6 (cell division cycle 6)
- COL1A2 (collagen type I alpha 2 chain)
- CXCL10 (C-X-C motif chemokine ligand 10)
- CXCL11 (C-X-C motif chemokine ligand 11)
- CXCL9 (C-X-C motif chemokine ligand 9)
- CYP4B1 (cytochrome P450 family 4 subfamily B member 1)
- DDIT4 (DNA damage inducible transcript 4)
- DHCR24 (24-dehydrocholesterol reductase)
- DNAJC12 (DnaJ heat shock protein family (Hsp40) member C12)
- DUT (deoxyuridine triphosphatase)
- EIF4EBP1 (eukaryotic translation initiation factor 4E binding protein 1)
- EMX2 (empty spiracles homeobox 2)
- EPB41L3 (erythrocyte membrane protein band 4.1 like 3)
- EPHX1 (epoxide hydrolase 1)
- FEN1 (flap structure-specific endonuclease 1)
- FKBP11 (FKBP prolyl isomerase 11)
- FOLR1 (folate receptor alpha)
- GBP1 (guanylate binding protein 1)
- GINS1 (GINS complex subunit 1)
- HSPA1A (heat shock protein family A (Hsp70) member 1A)
- ICMT (isoprenylcysteine carboxyl methyltransferase)
- ID1 (inhibitor of DNA binding 1)
- IFI44L (interferon induced protein 44 like)
- IGKC (immunoglobulin kappa constant)
- IGL (immunoglobulin lambda locus)
- KRT7 (keratin 7)
- LAPTM4B (lysosomal protein transmembrane 4 beta)
- MARS1 (methionyl-tRNA synthetase 1)
- MCM5 (minichromosome maintenance complex component 5)
- MLEC (malectin)
- MLLT11 (MLLT11 transcription factor 7 cofactor)
- MYCBP (MYC binding protein)
- NAT1 (N-acetyltransferase 1)
- NME1 (NME/NM23 nucleoside diphosphate kinase 1)
- P3H2 (prolyl 3-hydroxylase 2)
- P4HA2 (prolyl 4-hydroxylase subunit alpha 2)
- PCNA (proliferating cell nuclear antigen)
- PDHX (pyruvate dehydrogenase complex component X)
- PDIA4 (protein disulfide isomerase family A member 4)
- PGAM1 (phosphoglycerate mutase 1)
- PHGDH (phosphoglycerate dehydrogenase)
- PITX1 (paired like homeodomain 1)
- PLEKHM1 (pleckstrin homology and RUN domain containing M1)
- PPP1R3C (protein phosphatase 1 regulatory subunit 3C)
- PSAT1 (phosphoserine aminotransferase 1)
- PSPH (phosphoserine phosphatase)
- RFC2 (replication factor C subunit 2)
- RGS1 (regulator of G protein signaling 1)
- RPN2 (ribophorin II)
- SEL1L3 (SEL1L family member 3)
- SHMT2 (serine hydroxymethyltransferase 2)
- SKP2 (S-phase kinase associated protein 2)
- SLC1A4 (solute carrier family 1 member 4)
- SLPI (secretory leukocyte peptidase inhibitor)
- SMAD1 (SMAD family member 1)
- SNRPB (small nuclear ribonucleoprotein polypeptides B and B1)
- TARS1 (threonyl-tRNA synthetase 1)
- TCIM (transcriptional and immune response regulator)
- TENT5A (terminal nucleotidyltransferase 5A)
- TIMELESS (timeless circadian regulator)
- TK1 (thymidine kinase 1)
- TMEM176B (transmembrane protein 176B)
- TMEM47 (transmembrane protein 47)
- WARS1 (tryptophanyl-tRNA synthetase 1)
- ZDHHC6 (zDHHC palmitoyltransferase 6)
